Organism: Homo sapiens
Source: CM4AI KOLF21J CRISPRi Gene Perturbation Atlas, Harmonizome

Up-regulated genes (165):
AGAP1, AIPL1, ALOX15B, AMDHD1, ANGPTL4, ANGPTL5, ANKRD55, ANXA1, AOC1, APOH, ARHGEF15, ARL13A, ASTL, BTC, C19orf67, C4orf54, C7, CALHM4, CAMK2B, CAPSL, CASP4, CCDC110, CCDC198, CCDC78, CD244,
CD27, CHI3L2, CIITA, CKM, CLDN16, CLDN22, CLEC14A, CPLX1, DAPL1, DDX47, DHH, DHRS2, DMP1, DNAH8, EBI3, EDAR, ENPP6, ENTPD2, ERICH6B, FABP6, FAM229A, FBXO8, FHOD1, FKBP1B, FKBP5,
FRK, GBP3, GCGR, GIP, GIPC3, GJA10, GLIPR1L2, GOLT1A, GPR26, GRPEL1, GUCY2D, GUK1, H1-8, HCK, HIC1, HPX, HTR7, ICAM2, IGFL3, IL10RA, IL22RA1, IL23R, INHBC, KCNA6, KCNAB1,
KCNE1, KCNJ15, KCNJ8, KCNU1, KRT23, LDHC, LMO1, LORICRIN, LRRC74A, LRRK2, LST1, MBOAT4, MFSD11, MIP, MPI, MRFAP1L1, MT3, MTNAP1, NDUFB5, NHLRC1, NR1H4, OAT, OR10A5, OR2AG1, OR2AG2,
OR51M1, ORM2, OSR2, PCDHGA12, PGAM4, PI4KB, PKNOX1, PLAAT3, PLIN1, PLPP4, PNLIPRP1, POLR2J, PRB4, PRRX1, PTK6, RAB18, RIIAD1, RNF150, RRP36, S100A5, SCEL, SCN2B, SHE, SLC22A7, SLC28A2,
SLC39A4, SLC46A3, SLC4A1, SLC5A2, SLC7A9, SOCS1, SPACDR, SPINK9, SPRR2F, SPX, SYCP2, SYT5, TBX5, TEKT5, TERT, TEX38, TEX50, THBD, THPO, TIPE2, TMEM217, TMEM235, TMEM86B, TNFRSF9, TNS4,
TPM4, TRIM10, TSPAN8, TWIST1, UBA7, UGT8, ULBP1, UPK1A, USP17L7, WEE2, ZNF467, ZNF491, ZNF792, ZNF793, ZNF804A

Silenced gene: RBM46
